# LJP005 MCF10A 3H-neratinib-0.12

Organism: Homo sapiens
Source: Enrichr library LINCS L1000 Chem Pert
Set type: genes differentially expressed after treatment with a drug or compound
Resource: https://clue.io/

Up-regulated or higher (35):
- ADAM10 (ADAM metallopeptidase domain 10)
- AKR1B10 (aldo-keto reductase family 1 member B10)
- AKR1C2 (aldo-keto reductase family 1 member C2)
- ALDH1A1 (aldehyde dehydrogenase 1 family member A1)
- BLVRB (biliverdin reductase B)
- CHAC1 (ChaC glutathione specific gamma-glutamylcyclotransferase 1)
- CLU (clusterin)
- COL14A1 (collagen type XIV alpha 1 chain)
- CXCL5 (C-X-C motif chemokine ligand 5)
- DEPP1 (DEPP autophagy regulator 1)
- DLK1 (delta like non-canonical Notch ligand 1)
- FGFR3 (fibroblast growth factor receptor 3)
- GPRC5B (G protein-coupled receptor class C group 5 member B)
- ID2 (inhibitor of DNA binding 2)
- IGL (immunoglobulin lambda locus)
- KAZN (kazrin, periplakin interacting protein)
- KYNU (kynureninase)
- MLF1 (myeloid leukemia factor 1)
- NEBL (nebulette)
- OXTR (oxytocin receptor)
- PDGFRL (platelet derived growth factor receptor like)
- PHGDH (phosphoglycerate dehydrogenase)
- PIR (pirin)
- PSAT1 (phosphoserine aminotransferase 1)
- RPL38 (ribosomal protein L38)
- S100A9 (S100 calcium binding protein A9)
- SLC1A1 (solute carrier family 1 member 1)
- SLC7A11 (solute carrier family 7 member 11)
- STOM (stomatin)
- TMT1A (thiol methyltransferase 1A)
- TNS3 (tensin 3)
- TSC22D3 (TSC22 domain family member 3)
- VAV3 (vav guanine nucleotide exchange factor 3)
- VLDLR (very low density lipoprotein receptor)
- WDTC1 (WD and tetratricopeptide repeats 1)

Down-regulated or lower (44):
ADO, CAPG, CBFB, CCND2, CD24, CD44, CDC25A, CEACAM6, CEACAM7, CLDN4, DLX2, DUSP5, DUSP6, EGR1, EGR2, EGR3, EIF5A, ENC1, FOSL1, HBEGF, HK2, HOXB2, IER2, IER3, LGALS3BP,
LUM, MAFF, MYC, NET1, NT5E, OSBPL10, PHLDA1, PHLDA2, PLAU, PLAUR, SATB2, SOX9, SPRY2, SPRY4, SRSF6, TMEM158, VIM, ZEB1, ZFP36L1
